# Pexidartinib (hydrochloride)_HCT15

Organism: Homo sapiens
Source: Harmonizome dataset Tahoe Therapeutics Tahoe 100M Perturbation Atlas
Set type: drug perturbation
Association: gene-drug perturbation associations by differential expression of gene following drug perturbation
Measurement: gene expression by RNA-seq

Pexidartinib (hydrochloride) perturbation in HCT15 cell line (Tahoe Therapeutics)

Increased expression (100):
- GAPDH (glyceraldehyde-3-phosphate dehydrogenase)
- GBE1 (1,4-alpha-glucan branching enzyme 1)
- EEF2 (eukaryotic translation elongation factor 2)
- PRELID2 (PRELI domain containing 2)
- P4HB (prolyl 4-hydroxylase subunit beta)
- HSP90B1 (heat shock protein 90 beta family member 1)
- ERO1A (endoplasmic reticulum oxidoreductase 1 alpha)
- TXNRD1 (thioredoxin reductase 1)
- ZNF292 (zinc finger protein 292)
- KDM4C (lysine demethylase 4C)
- LOC112694756 (uncharaterized LOC112694756)
- DSCAM (DS cell adhesion molecule)
- ANKRD12 (ankyrin repeat domain 12)
- GOLGA4 (golgin A4)
- LRBA (LPS responsive beige-like anchor protein)
- IMMP2L (inner mitochondrial membrane peptidase subunit 2)
- YEATS2 (YEATS domain containing 2)
- AKAP9 (A-kinase anchoring protein 9)
- LDHA (lactate dehydrogenase A)
- RAD51B (RAD51 paralog B)
- TMTC2 (transmembrane O-mannosyltransferase targeting cadherins 2)
- NUP58 (nucleoporin 58)
- MBD5 (methyl-CpG binding domain protein 5)
- PCBP2 (poly(rC) binding protein 2)
- BNIP3L (BCL2 interacting protein 3 like)
- SLC2A3 (solute carrier family 2 member 3)
- RPS2 (ribosomal protein S2)
- TMF1 (TATA element modulatory factor 1)
- TENM3 (teneurin transmembrane protein 3)
- ARL6IP1 (ARL6 interacting reticulophagy regulator 1)
- PGK1 (phosphoglycerate kinase 1)
- PLOD2 (procollagen-lysine,2-oxoglutarate 5-dioxygenase 2)
- FTL (ferritin light chain)
- P4HA1 (prolyl 4-hydroxylase subunit alpha 1)
- TNKS (tankyrase)
- PNISR (PNN interacting serine and arginine rich protein)
- ZNF638 (zinc finger protein 638)
- DDIT4 (DNA damage inducible transcript 4)
- FHIP1A (FHF complex subunit HOOK interacting protein 1A)
- KIAA1217 (KIAA1217)
- UACA (uveal autoantigen with coiled-coil domains and ankyrin repeats)
- NF1 (neurofibromin 1)
- SEC31A (SEC31 homolog A, COPII component)
- OGA (O-GlcNAcase)
- NEBL (nebulette)
- KMT2C (lysine methyltransferase 2C)
- ATXN1 (ataxin 1)
- CDK19 (cyclin dependent kinase 19)
- CTNND1 (catenin delta 1)
- TBC1D22A (TBC1 domain family member 22A)
- KIF5B (kinesin family member 5B)
- ARL5B (ARF like GTPase 5B)
- SFXN1 (sideroflexin 1)
- ZNF654 (zinc finger protein 654)
- TTC3 (tetratricopeptide repeat domain 3)
- MLLT3 (MLLT3 super elongation complex subunit)
- SLC7A11 (solute carrier family 7 member 11)
- CSNK1A1 (casein kinase 1 alpha 1)
- RBM39 (RNA binding motif protein 39)
- HERC3 (HECT and RLD domain containing E3 ubiquitin protein ligase 3)
- CSDE1 (cold shock domain containing E1)
- TPR (translocated promoter region, nuclear basket protein)
- SCD (stearoyl-CoA desaturase)
- SMG1 (SMG1 nonsense mediated mRNA decay associated PI3K related kinase)
- COG6 (component of oligomeric golgi complex 6)
- YWHAZ (tyrosine 3-monooxygenase/tryptophan 5-monooxygenase activation protein zeta)
- KDM2A (lysine demethylase 2A)
- SRP54 (signal recognition particle 54)
- TM9SF3 (transmembrane 9 superfamily member 3)
- RSRC2 (arginine and serine rich coiled-coil 2)
- BIRC6 (baculoviral IAP repeat containing 6)
- HELZ (helicase with zinc finger)
- MATR3 (matrin 3)
- PCM1 (pericentriolar material 1)
- EGLN1 (egl-9 family hypoxia inducible factor 1)
- RBFOX2 (RNA binding fox-1 homolog 2)
- YTHDC1 (YTH N6-methyladenosine RNA binding protein C1)
- MON2 (MON2 regulator of endosome-to-Golgi trafficking)
- WDPCP (WD repeat containing planar cell polarity effector)
- BBX (BBX high mobility group box domain containing)
- ARHGEF12 (Rho guanine nucleotide exchange factor 12)
- CTDSPL2 (CTD small phosphatase like 2)
- KDELR1 (KDEL endoplasmic reticulum protein retention receptor 1)
- EIF1 (eukaryotic translation initiation factor 1)
- MYO9A (myosin IXA)
- PDIA3 (protein disulfide isomerase family A member 3)
- AFF4 (ALF transcription elongation factor 4)
- MINDY2 (MINDY lysine 48 deubiquitinase 2)
- WWC2 (WW and C2 domain containing 2)
- TMEM41B (transmembrane protein 41B)
- MED13L (mediator complex subunit 13L)
- ZFAND3 (zinc finger AN1-type containing 3)
- TMED2 (transmembrane p24 trafficking protein 2)
- WDR26 (WD repeat domain 26)
- SUCO (SUN domain containing ossification factor)
- NDRG1 (N-myc downstream regulated 1)
- LPP (LIM domain containing preferred translocation partner in lipoma)
- KTN1 (kinectin 1)
- RAB6A (RAB6A, member RAS oncogene family)
- NFE2L1 (NFE2 like bZIP transcription factor 1)

Decreased expression (100):
PTMA HSP90AA1 AHNAK TMSB10 TPT1 RPS6 EGR1 TUBA1B S100A9 RPS24 TPM4 ACTG1 HMGA2 SLC5A3 CD55 SERINC5 HMGB1 RPS13 H1-0 RPLP2 MT2A RPS15 PKM RPS21 S100A6
DEK SDC4 RPS25 NOP56 KRT18 S100A10 ATP1B3 INTS6 LRRC23 AKAP12 POTEF CCND1 RPL38 IFITM3 DNAJA1 CADPS RPL19 PA2G4 UBC RPL8 RPS11 RPS27A RPS8 SLC12A2 RAN
IGFBP4 MRPS6 KPNB1 FUS WWOX RPL31 NUCKS1 RPL36A HLA-A EIF5B TGFB1 HSPA5 MCL1 RPL7A HSPH1 GPC5 LRPPRC MYL12A DCBLD2 RPS10 SLC38A2 RBMX MTHFD1L DIAPH2 YWHAB
HELLS EGFR GNB1 VCL RPL35A RPL32 SLCO1B3-SLCO1B7 RPS29 MORC4 RCC1 VEGFA BZW2 MIDN GNPDA1 AHI1 FAM107B XRCC5 ATP1B1 ASTN2 CEMIP2 UBB NOLC1 BRI3BP CHCHD2 PITPNC1
